Organism: Homo sapiens
Source: Enrichr library LINCS L1000 Chem Pert
Set type: genes differentially expressed after treatment with a drug or compound
Resource: https://clue.io/

Up-regulated or higher (95):
ZNF783 C1orf35 PPARG NPM3 HRC NOTCH2 ISG20 COL4A3 CPD BMP10 ZNF821 C2CD5 STK10 GPR75 AKAP5 CLU ABCC5 BHLHE40 ARHGEF10 MAP4 HLF ABHD6 ARHGEF3 CYP51A1 ADAMTS8
CHP2 CEP104 PDE3B FOXC2 ZNHIT2 CD44 RASGRP2 ALG12 DNAJC22 CFH APBA1 KRT31 JPT2 MIA2 CLDN15 NUCB1 LOXL3 TBC1D1 DNAJB4 KLHL22 ZNF787 ARHGAP19 BIRC3 EPOR ALDH3A2
ATRAID PTK2B SYNRG CYP2W1 DPM2 ACD CNTNAP2 ZNF79 ZNF83 ITGA5 SLC14A2 ZNHIT6 CEP76 AQP7 VCAM1 TM2D3 HACL2 ADH5 HMGA2 AMACR LOX MLEC LMO4 BCLAF1 OGFOD1
ARIH1 PLCE1 ZKSCAN4 ADCYAP1 ASMTL PIGF PROS1 ZNHIT3 DMWD TANC2 NPM1 GAPDH PAX8 CPN2 PAX4 ZRSR2 ERG DKK3 BAHCC1 CDC42EP4

Down-regulated or lower (75):
- AARSD1 (alanyl-tRNA synthetase domain containing 1)
- AASDHPPT (aminoadipate-semialdehyde dehydrogenase-phosphopantetheinyl transferase)
- ADGRB1 (adhesion G protein-coupled receptor B1)
- AGBL2 (AGBL carboxypeptidase 2)
- AKAP13 (A-kinase anchoring protein 13)
- AKR1C1 (aldo-keto reductase family 1 member C1)
- ALDH18A1 (aldehyde dehydrogenase 18 family member A1)
- AMPH (amphiphysin)
- AMZ2 (archaelysin family metallopeptidase 2)
- ANGPT1 (angiopoietin 1)
- ARHGAP35 (Rho GTPase activating protein 35)
- ARL1 (ARF like GTPase 1)
- ARMC9 (armadillo repeat containing 9)
- ASMT (acetylserotonin O-methyltransferase)
- ATAT1 (alpha tubulin acetyltransferase 1)
- ATIC (5-aminoimidazole-4-carboxamide ribonucleotide formyltransferase/IMP cyclohydrolase)
- ATP2A3 (ATPase sarcoplasmic/endoplasmic reticulum Ca2+ transporting 3)
- ATXN7L1 (ataxin 7 like 1)
- AZI2 (5-azacytidine induced 2)
- BABAM2 (BRISC and BRCA1 A complex member 2)
- BAHD1 (bromo adjacent homology domain containing 1)
- BBLN (bublin coiled coil protein)
- BCLAF1 (BCL2 associated transcription factor 1)
- CAPN6 (calpain 6)
- CASKIN2 (CASK interacting protein 2)
- CASP10 (caspase 10)
- CCDC81 (coiled-coil domain containing 81)
- CCL8 (C-C motif chemokine ligand 8)
- CD6 (CD6 molecule)
- CD7 (CD7 molecule)
- CD80 (CD80 molecule)
- CDK11A (cyclin dependent kinase 11A)
- CDKN2A (cyclin dependent kinase inhibitor 2A)
- CENPM (centromere protein M)
- CHD3 (chromodomain helicase DNA binding protein 3)
- CIAPIN1 (cytokine induced apoptosis inhibitor 1)
- CNOT3 (CCR4-NOT transcription complex subunit 3)
- CNOT4 (CCR4-NOT transcription complex subunit 4)
- CNOT8 (CCR4-NOT transcription complex subunit 8)
- CPNE6 (copine 6)
- CRB1 (crumbs cell polarity complex component 1)
- CYP3A43 (cytochrome P450 family 3 subfamily A member 43)
- DHX9 (DExH-box helicase 9)
- DSP (desmoplakin)
- EED (embryonic ectoderm development)
- EIF4EBP1 (eukaryotic translation initiation factor 4E binding protein 1)
- ELK4 (ETS transcription factor ELK4)
- ELP5 (elongator acetyltransferase complex subunit 5)
- FAR2 (fatty acyl-CoA reductase 2)
- FASTKD1 (FASTK mitochondrial RNA regulator 1)
- FKBP1A (FKBP prolyl isomerase 1A)
- FOLH1 (folate hydrolase 1)
- FOXK2 (forkhead box K2)
- GAR1 (GAR1 ribonucleoprotein)
- GATA3 (GATA binding protein 3)
- GNPTAB (N-acetylglucosamine-1-phosphate transferase subunits alpha and beta)
- GPAA1 (glycosylphosphatidylinositol anchor attachment 1)
- GUCY1A2 (guanylate cyclase 1 soluble subunit alpha 2)
- HAND2 (heart and neural crest derivatives expressed 2)
- HCG4 (HLA complex group 4)
- ICAM3 (intercellular adhesion molecule 3)
- IFNA2 (interferon alpha 2)
- KEAP1 (kelch like ECH associated protein 1)
- MNAT1 (MNAT1 component of CDK activating kinase)
- PGGHG (protein-glucosylgalactosylhydroxylysine glucosidase)
- PLSCR1 (phospholipid scramblase 1)
- RALA (RAS like proto-oncogene A)
- RECK (reversion inducing cysteine rich protein with kazal motifs)
- RETREG2 (reticulophagy regulator family member 2)
- S100A13 (S100 calcium binding protein A13)
- SYNE2 (spectrin repeat containing nuclear envelope protein 2)
- THAP12 (THAP domain containing 12)
- TMEM267 (transmembrane protein 267)
- UBE2L6 (ubiquitin conjugating enzyme E2 L6)
- WIPF2 (WAS/WASL interacting protein family member 2)

Gene list: CPC008 MCF7 24H-ncgc00167097-01-10.0
